Organism: Homo sapiens
Source: Harmonizome dataset CMAP Signatures of Differentially Expressed Genes for Small Molecules
Set type: small molecule perturbation
Association: gene-small molecule associations by differential expression of gene following small molecule perturbation
Measurement: gene expression by microarray

Increased expression (98):
COBL, AGAP2, ASAP3, MINDY1, CLPS, BTG2, DOCK5, TACR1, INPP4A, ARHGAP44, PARP6, ZBTB17, DUSP10, SOS2, TNKS, CD82, ANK2, THOC5, CYP2C9, SIGLEC6, SULT1E1, OR12D2, CHRNB2, PAPPA2, CTNS,
TMT1A, KCNC1, DENND2A, SLC68A1, GSK3A, NDNF, CACNG1, MAL, GDPD3, TSC22D2, BORCS6, CAMK4, NR1H4, LOC202181, EMP1, DOK1, LAIR1, RALGPS2, PFKFB4, ELAC1, C8A, UAP1L1, AADAC, N4BP2L1, MTHFR,
BCAS1, CAMK2B, LOC390998, PPP5C, MMP24, COL1A2, ANP32A-IT1, OR1D2, FAS, POM121L2, CXCR2, AQP7, TIAM2, DGCR8, ZSCAN2, ST3GAL4, MAGEA5P, CCZ1, KLF3, DLX4, FGF22, PPEF1, SLC2A1, ATP6V0A1, ZNF24,
BLTP3B, ZNF573, KANSL1L, CFH, PTGDS, HSPA6, FFAR2, CASP10, RBMS2, ICOSLG, DKFZP434C153, PRKCQ, SEC24A, PLCH1, DVL2, FER1L4, DPF1, PTCRA, CLCN6, KCNJ15, CCL23, NR6A1, CLMN

Decreased expression (99):
CCZ1B, TMEM183A, PRSS8, ACVR2B, PDE6B, KBTBD11, ARHGEF16, ZNF667, EMSY, KYAT1, MRNIP, LRRK1, SPRYD7, CYP7B1, ELP6, NR2C2, FBRS, IL4R, PRB3, HOXC8, CST6, TRPC5, IL2, ME3, MAFG,
CA5BP1, IFT54, ZNF358, BAHCC1, TRIM21, ANGPTL4, DNAH17, NACA2, H3C3, STON1, DMTN, R3HCC1L, OR7E156P, PDE12, IRF2BP1, HSD17B8, XAB2, WDR18, FAM184A, LY96, CCNO, ACBD4, HAMP, ZBTB22, SLC9A1,
MAGEF1, WFDC2, ALPK1, ETNK2, DNMT3B, USP19, ANXA2P3, CREB5, TRAPPC6A, MFGE8, DNAJC3, GALK1, DEF6, STARD3, PLD3, GLS2, MGP, SAYSD1, PID1, NME5, OSR2, SNORA21, LAMC3, TUBA3C, EMP3,
IL11RA, GMEB1, MUC3A, CLSPN, EHF, MOGS, F3, MTMR11, GALNT12, CPED1, CNKSR1, DSPP, PLEKHG6, HOXA4, RNF39, CLDN1, CYBRD1, AFF4, APOLD1, RGP1, ASH1L, CNN2, DEAF1, CMKLR2

Gene list: pyrazinamide-6617
